Gene set: LJP006 HS578T 3H-CHIR-99021-10
Species: Homo sapiens
Database: Enrichr library LINCS L1000 Chem Pert
Set type: genes differentially expressed after treatment with a drug or compound
Resource: https://clue.io/

Up-regulated or higher (36):
- FASTKD5 (FASTK mitochondrial RNA regulator 5)
- SPRR1B (small proline rich protein 1B)
- HLA-DQB1 (major histocompatibility complex, class II, DQ beta 1)
- PPARD (peroxisome proliferator activated receptor delta)
- CCT2 (chaperonin containing TCP1 subunit 2)
- MLF1 (myeloid leukemia factor 1)
- BDH1 (3-hydroxybutyrate dehydrogenase 1)
- BMP2 (bone morphogenetic protein 2)
- PPOX (protoporphyrinogen oxidase)
- CXCL14 (C-X-C motif chemokine ligand 14)
- AMD1 (adenosylmethionine decarboxylase 1)
- SATB2 (SATB homeobox 2)
- THBD (thrombomodulin)
- ARL4C (ARF like GTPase 4C)
- PPIF (peptidylprolyl isomerase F)
- HLA-DQA1 (major histocompatibility complex, class II, DQ alpha 1)
- CXCL8 (C-X-C motif chemokine ligand 8)
- SERPINA5 (serpin family A member 5)
- CA2 (carbonic anhydrase 2)
- FASN (fatty acid synthase)
- SLC39A8 (solute carrier family 39 member 8)
- CA12 (carbonic anhydrase 12)
- PMAIP1 (phorbol-12-myristate-13-acetate-induced protein 1)
- BHLHE40 (basic helix-loop-helix family member e40)
- PCOLCE (procollagen C-endopeptidase enhancer)
- MMP9 (matrix metallopeptidase 9)
- NGRN (neugrin, neurite outgrowth associated)
- UGCG (UDP-glucose ceramide glucosyltransferase)
- YTHDF1 (YTH N6-methyladenosine RNA binding protein F1)
- TICAM1 (TIR domain containing adaptor molecule 1)
- COL4A5 (collagen type IV alpha 5 chain)
- XIST (X inactive specific transcript)
- NPRL2 (NPR2 like, GATOR1 complex subunit)
- HP (haptoglobin)
- ZCCHC14 (zinc finger CCHC-type containing 14)
- RPS11 (ribosomal protein S11)

Down-regulated or lower (64):
TRDV3, PBX1, NEDD9, REEP1, PSRC1, TFF1, GBP1, DEPTOR, ARID5B, FNBP1, ADM, AURKB, KDM3A, TRD, SULF1, FXYD3, CD200, OSR2, RHOB, FAM107A, CEP15, CALB1, SLC35A5, CSRP2, ASS1,
TGIF1, GUSBP3, PLA2G2A, CHN2, HILPDA, EMX2, PCP4, TBC1D31, S100A8, NRCAM, CTBP2, APOBEC3G, PLCB1, FGL2, PECAM1, GSTM3, RGS5, S100P, ADGRG6, DEPP1, SNAP25, AMIGO2, ID4, DERA, NTRK2,
ABLIM1, SLC7A7, MANSC1, TFAP2A, KRT7, DAPK1, GADD45B, CD99, CFLAR, CXCL11, UCHL1, HBB, MFAP5, EDN1
